BRD-K60994540
Homo sapiens, Harmonizome dataset LINCS L1000 CMAP Chemical Perturbation Consensus Signatures

Set type: small molecule perturbation
Association: gene-small molecule associations by differential expression of gene following small molecule perturbation
Measurement: gene expression by L1000 assay

Increased expression (11):
- DYRK2 (dual specificity tyrosine phosphorylation regulated kinase 2)
- ZNF217 (zinc finger protein 217)
- EPHX3 (epoxide hydrolase 3)
- BSPRY (B-box and SPRY domain containing)
- LRIG2 (leucine rich repeats and immunoglobulin like domains 2)
- NOD1 (nucleotide binding oligomerization domain containing 1)
- PLSCR3 (phospholipid scramblase 3)
- TWIST1 (twist family bHLH transcription factor 1)
- STAT5B (signal transducer and activator of transcription 5B)
- PRDM11 (PR/SET domain 11)
- FBXO11 (F-box protein 11)

Decreased expression (24):
RBM34, GSTZ1, DTNA, COG2, TMEM156, GPR85, GNPAT, OMG, EFR3A, SCN1A, OLIG2, PCDH9, EMC7, GRM5, MYEF2, CSF1R, BRINP2, SEPTIN4, CHMP4A, DCAF7, CRK, CCL14, GABRA3, TPPP
